Organism: Homo sapiens
Source: Enrichr library LINCS L1000 Chem Pert Consensus Sigs
Set type: genes differentially expressed after treatment with a drug or compound
Resource: https://maayanlab.cloud/sigcom-lincs/#/Download

Up-regulated or higher (242):
ADK WEE1 DLGAP5 GABBR1 JPT1 MYOF AVPI1 TMEM168 COLEC12 ARG2 GRAMD2B PRSS3 PLIN2 ADD3 CD9 PRKRA CA2 SOWAHC MEF2C PRSS8 SLC26A3 GATA2 CBR3 DACH1 PCK1
CHEK2 CCNG2 CTNND1 CDC20 MOB4 GPRC5A ARPC1A ESRP2 EFHD2 PHLDA2 HBB ZC3H15 EIF5A LYPD3 FLNB PMS1 TRIM36 STC2 AKR1B10 DCN SLC38A1 RBM39 S100P CENPE RGS2
FST SIRT3 ADAMTS5 F13A1 VRK1 CCNL1 ALDH3A2 DUS4L CLDN7 S100A8 SLC19A2 RBM47 TNNT1 CDC42SE1 PLBD1 SERTAD3 RPRD1A RAP1GDS1 MAD2L1 TAF10 S100A14 AK5 DSP ZG16 PI3
SH3BGRL3 BZW1 KRT20 LDB2 CHN1 BAZ1A NQO1 ARL6IP1 SPINK5 JCHAIN ARL3 EMP2 TPBG AHNAK CHST15 TALDO1 EMP1 FN1 EGR3 HPSE CSTA GCLM SLPI CNBP PTTG1
HMGCS2 SIX1 KLF10 NRN1 CDH1 OLFML3 TMEM243 SMAGP FABP1 KLF4 FYN SERPINB5 EGR1 ACAA2 PPARG CCNB1 TIMP3 HMGB2 SPAG4 PHLDA1 CDK1 TCFL5 RPA3 AKR1C1 GDPD3
SOX11 SC5D CDA DUSP2 RTN2 EVI2A CCNA2 NR4A1 VAMP8 NR4A2 FDX1 UBE2C CAPG NMU CUL3 RAB25 CASP10 PRDX3 MAL CD302 POU2AF1 PLA2G2A AKR1C2 LRBA TSPAN7
SCNN1A CFD HOOK2 CDO1 DHRS9 COL6A3 CEMIP SRSF7 PLK1 FABP5 GNAS NIF3L1 UPP1 CEBPG AKR1C3 S100A2 HSD11B2 METTL5 ODC1 CLDN4 CEACAM7 REEP5 IDH1 GASK1B ISLR
UBE2S IDI1 OLFML2A TACSTD2 TMEM176B CLCA4 TPD52 PLPP3 ADH5 BASP1 SFN GHR ADIRF EGR2 ADORA2B EIF6 NEK2 ID1 MALL CPNE1 GTF3C3 CPVL EIF2S2 DHRS2 SPINT2
LMO2 TMSB15A CDKN2C S100A7 CREB1 USP7 BLNK LMNA CEBPA FABP4 CEACAM5 BANK1 GTF2IRD1 ELOVL6 ENOPH1 CRIP1 CDKN3 HMOX1 HK2 NBL1 GOT1 SLC39A4 CRABP2 STEAP1 AOC1
CLIC3 GPX1 SATB2 TGIF1 KRT19 RGCC TCF7L2 IRF6 AQP3 LUM SMCO4 CCNB2 ID3 NELL1 TMEM126B FOS EPB41L4B

Down-regulated or lower (249):
A2M, ABCB1, ABCC4, ACKR1, ACTG2, ADAM28, ADAR, ADGRL2, AGTR1, AKAP12, AKAP7, ALDH1A1, ALDH5A1, AMACR, AMMECR1, ANGPT1, APOE, APOH, APOL1, AQP1, ARHGAP26, ARPP19, ASRGL1, ATP1A1, BICC1,
BST2, BTN3A3, C1R, C3, C4BPA, C6, CADM1, CCL19, CCL2, CD59, CDKN2A, CFB, CFI, CHST1, CHST2, CLU, CNOT4, COL15A1, COL18A1, COL4A1, COL4A2, COL4A5, COPA, COQ8A, CRISP3,
CRYAB, CSF2RB, CTSF, CTSW, CXCL10, CXCL2, CXCL5, CXCL6, CYFIP2, DCBLD2, DDX24, DEPTOR, DGLUCY, DNAJC1, DSTYK, E2F2, ECPAS, EDN1, EIF2D, EPHA3, ERAP1, ERAP2, ETV5, FARP1, FDXR,
FGA, FGG, GABRP, GALC, GALNT2, GANAB, GATA6, GMPR, GNAI1, GNG11, GTPBP8, GYPC, HERC5, HGD, HIP1R, HLA-G, HP, HPD, HS3ST1, HSPA2, HSPB8, IDO1, IFI16, IFI27, IFI44,
IFI44L, IFIT3, IGFBP3, IKZF1, IL7R, INSR, IRF9, IRS2, ISG15, JAK1, KCNAB1, KHSRP, KRT23, LAMP1, LAPTM4B, LGALS3BP, LGALS9, LGR5, LIMK2, LTF, LY75, LYN, LZTFL1, MAOB, MCAM,
MCOLN1, MEIS1, MEIS2, MEST, MICAL3, MITF, MMP7, MMP9, MSN, MTCL1, MX1, MYH11, MYRF, NACC2, NFAT5, NLGN4X, NMT1, NTS, OAS2, OPTN, OVGP1, P4HB, PAEP, PBXIP1, PCDH9,
PCSK1N, PDGFC, PDZK1IP1, PIK3R1, PLA1A, PLAAT4, PLCB4, PLCL2, PLN, PLOD2, PRDX4, PROM1, PRUNE2, PTPRM, PTPRZ1, QDPR, RARRES1, RBM8A, RBPMS, RCN1, REG1A, RELN, RET, RFTN1, RGL1,
RHOBTB1, RIN3, RNF128, ROBO1, RPS27L, RRAGD, RSAD2, RUNX3, SARAF, SCG2, SCGB1D2, SCGB2A1, SCGB2A2, SDC3, SEC16A, SERPINA3, SERPINA5, SERPINE2, SFRP1, SLC12A2, SLC1A4, SLC22A3, SLC39A8, SLC4A4, SLC6A8,
SLC7A7, SLCO3A1, SMARCA2, SOD2, SORBS2, SOX4, SPDEF, SPINK2, SSBP2, STEAP3, STK10, STK32B, SUV39H1, SYBU, SYNE2, TAP1, TAPBP, TBXA2R, TCN1, TENT5A, TESC, TF, TFF3, TFPI2, TGFBR3,
TGM2, TLE4, TM4SF4, TM7SF3, TMEM132A, TMOD1, TMPRSS3, TMX4, TNFSF10, TNFSF4, TNS3, TRIB2, TRIM22, TXNIP, VLDLR, VOPP1, VTN, WFDC1, WT1, XAF1, YIPF3, ZBED1, ZBTB16, ZMAT3

Gene set: Tcv-Cys
